Organism: Homo sapiens
Source: PROGENy, top 500 responsive genes
Method: consensus signature learned from many pathway perturbation experiments; genes are ordered by significance

Genes that rise when the pathway is active (216):
- GREB1: weight 17.24
- RET: weight 10.72
- TFF1: weight 14.43
- HEY2: weight 11.48
- RAPGEFL1: weight 10.54
- PGR: weight 8.53
- C5AR2: weight 4.73
- CXCL12: weight 12.48
- TPD52L1: weight 10.09
- NPY1R: weight 10.66
- MYB: weight 9.43
- CALCR: weight 5.40
- IL17RB: weight 11.42
- SNX24: weight 6.90
- ARL3: weight 3.95
- OLFM1: weight 3.75
- NKAIN1: weight 4.73
- FKBP4: weight 8.26
- IGFBP4: weight 11.65
- SIAH2: weight 9.44
- SLC22A5: weight 7.74
- NR5A2: weight 5.15
- MSMB (microseminoprotein beta): weight 4.55
- ELOVL2: weight 8.69
- CELSR2: weight 8.67
- EPS15L1: weight 3.14
- GLA: weight 8.44
- DSCAM: weight 4.14
- PRSS23: weight 8.76
- RLN2: weight 6.72
- SLC25A24: weight 3.67
- DEPTOR: weight 7.46
- NRIP1: weight 10.02
- PCP4: weight 6.37
- ARMCX6: weight 3.36
- CA12: weight 8.41
- TASOR2: weight 4.94
- DDX10: weight 4.63
- MED13L: weight 3.84
- ADORA1: weight 5.02
- ASB13: weight 6.99
- CEP43: weight 2.47
- XBP1: weight 5.72
- CAP2: weight 5.01
- ZNF552 (zinc finger protein 552): weight 2.89
- PLAC1: weight 5.07
- RARA: weight 3.02
- EEIG1: weight 5.76
- WWC1: weight 5.59
- CTR9: weight 4.82
- SEC14L2: weight 5.24
- MPPED2: weight 3.92
- RBBP8: weight 6.83
- FRK: weight 4.90
- ADCY9: weight 3.25
- EGR3: weight 16.08
- TIAM1: weight 4.47
- WFS1: weight 4.22
- SLC7A5: weight 11.22
- PPIF: weight 10.13
- RCL1: weight 4.22
- SDK2: weight 1.88
- KCNK5: weight 4.66
- STC2: weight 10.29
- FCMR: weight 4.12
- TFAP2C: weight 5.43
- ADCY1: weight 2.35
- SLC39A6: weight 3.83
- FOXC1: weight 5.40
- MYC: weight 11.98
- CHST8: weight 2.52
- OGFOD1: weight 3.55
- DGKZ: weight 3.30
- SCUBE2: weight 3.15
- E2F6 (E2F transcription factor 6): weight 4.20
- SOX3: weight 1.74
- SLC26A2: weight 8.20
- CUEDC1: weight 2.97
- CRKL: weight 3.03
- RAI14: weight 5.65
- HSPA13: weight 4.97
- AMFR: weight 3.02
- AKAP1: weight 3.62
- WNT4: weight 4.22
- THOC5: weight 2.01
- CEP135: weight 3.15
- TIPARP: weight 9.54
- ZNF669: weight 2.13
- CYP26B1: weight 3.33
- MAMLD1: weight 4.89
- ITPK1: weight 2.16
- LRIG1: weight 4.91
- CHPT1: weight 3.57
- RAP1A: weight 2.19
- SDC2: weight 4.80
- LAMA3: weight 3.71
- DYNLT3: weight 4.06
- OSTF1: weight 3.09
- TSKU: weight 4.50
- TMPRSS3: weight 3.33
- AREG: weight 7.88
- FZD7: weight 7.01
- PAX9: weight 2.46
- PTGES: weight 5.76
- COPS8: weight 1.84
- GAB2: weight 3.99
- MYOF: weight 4.58
- NT5C2: weight 2.62
- SYBU: weight 4.49
- BCL2: weight 1.76
- PDLIM3 (PDZ and LIM domain 3): weight 2.77
- AMD1: weight 5.27
- CHRNA5: weight 4.31
- NAV2: weight 4.27
- ABHD2: weight 4.56
- NPY5R: weight 1.76
- SLC39A8: weight 3.80
- HDAC11: weight 1.88
- SLF2: weight 2.00
- ELF1 (E74 like ETS transcription factor 1): weight 3.89
- ZBTB40: weight 1.50
- ARHGEF26: weight 4.10
- ARMCX3 (armadillo repeat containing X-linked 3): weight 3.95
- TFCP2L1: weight 3.56
- MGP (matrix Gla protein): weight 5.94
- NKRF: weight 2.24
- ADRA2A: weight 2.89
- SLC30A1: weight 4.79
- SMPDL3B: weight 1.85
- GRHL2: weight 3.30
- RAMP3: weight 1.68
- CSPP1 (centrosome and spindle pole associated protein 1): weight 1.90
- TDRD1: weight 1.57
- CA8: weight 2.31
- CEP85: weight 2.21
- TRPC6 (transient receptor potential cation channel subfamily C member 6): weight 2.01
- DSCC1: weight 3.52
- NXPH3: weight 1.50
- HDDC2 (HD domain containing 2): weight 2.17
- TFF2: weight 1.95
- LINS1 (lines homolog 1): weight 2.00
- STK24: weight 1.35
- KAZN: weight 1.78
- TCERG1: weight 2.35
- TMA16: weight 3.69
- SEPTIN9 (septin 9): weight 2.25
- NMRK1: weight 2.99
- GFRA1: weight 2.37
- KLK11: weight 2.13
- P2RY2: weight 3.66
- OXR1: weight 2.82
- PPM1E: weight 1.84
- SLC4A10: weight 1.27
- ABCE1: weight 4.21
- ETNK2: weight 3.04
- LRRFIP2: weight 2.26
- CDCA8: weight 4.63
- DCAF16: weight 2.44
- CHD9: weight 2.13
- CASP7: weight 4.22
- DGKE: weight 1.44
- MAX: weight 1.58
- TTF2: weight 2.78
- SSTR2: weight 2.67
- GRIK3: weight 1.08
- CD44: weight 3.87
- HBS1L: weight 1.48
- CHSY1: weight 4.64
- ABAT: weight 4.29
- HSD11B2 (hydroxysteroid 11-beta dehydrogenase 2): weight 4.30
- PTP4A2: weight 2.50
- IPPK: weight 2.22
- ZNF107: weight 2.43
- SLC10A3: weight 2.36
- THSD4: weight 1.88
- WDR3: weight 2.83
- MACF1: weight 2.19
- PRMT5: weight 2.89
- ISYNA1: weight 2.22
- RHOD: weight 2.94
- ARHGAP26: weight 2.44
- POLR1E: weight 2.42
- RBM15: weight 1.67
- NOLC1: weight 4.27
- IPO5: weight 2.28
- ZPR1: weight 2.82
- REEP1: weight 3.26
- RARS2: weight 1.06
- DHX34: weight 1.20
- NAB2 (NGFI-A binding protein 2): weight 3.04
- NT5DC3: weight 2.57
- BLVRB: weight 3.40
- CDV3: weight 2.65
- PARD6B: weight 2.14
- MPC1: weight 1.92
- DIO1: weight 2.59
- CDC6: weight 6.83
- PAICS: weight 3.22
- CEP97: weight 1.92
- MOCS2 (molybdenum cofactor synthesis 2): weight 2.27
- ATP2A2: weight 2.18
- SEC61A2: weight 1.25
- CELSR1: weight 1.21
- MAP6D1: weight 1.66
- SSR3: weight 3.10
- EXOSC2: weight 2.63
- NOC3L: weight 3.92
- CDC14A: weight 1.37
- RNF14: weight 2.14
- ERLIN1: weight 2.44
- TNPO1: weight 1.94
- ENTREP1: weight 2.30
- B4GALNT1: weight 1.54
- ARHGEF10L: weight 1.60
- DNAJC2: weight 2.07
- SEMA3G: weight 2.88

Genes that fall when the pathway is active (284):
- TGFB3: weight -5.33
- ERBB3: weight -4.88
- CTNND2: weight -3.55
- COMT: weight -3.05
- ABCC5: weight -4.85
- MISP: weight -4.33
- EPB41L5 (erythrocyte membrane protein band 4.1 like 5): weight -3.43
- MYO1B: weight -5.47
- SH3BP4: weight -4.88
- RNF43: weight -5.42
- UPK2: weight -3.39
- KCNJ3: weight -2.98
- PLPP2: weight -4.47
- IL1R1: weight -6.87
- RHBDF1: weight -3.66
- CAB39L: weight -4.13
- RAB27B: weight -5.89
- RAB9A: weight -6.01
- HDAC7: weight -2.04
- ZDHHC7: weight -4.83
- SIDT1: weight -4.23
- ELF5 (E74 like ETS transcription factor 5): weight -3.22
- KIAA0513: weight -3.62
- MYH14: weight -2.14
- TLE1: weight -4.10
- TMEM135 (transmembrane protein 135): weight -3.50
- CASP9: weight -2.44
- CLDN9: weight -2.08
- CLDN4 (claudin 4): weight -3.83
- GATA3: weight -6.00
- PIK3R3: weight -5.50
- SLC9A1 (solute carrier family 9 member A1): weight -2.59
- TACC1: weight -3.37
- ATP2A3: weight -2.88
- ESR1: weight -1.30
- SGCG: weight -4.18
- BMP7: weight -2.77
- PPT1: weight -4.29
- ZNF467: weight -2.65
- RND3: weight -9.61
- SH2D4A: weight -3.01
- BCAM: weight -2.57
- RARG: weight -2.28
- SSH3: weight -2.64
- NCOA3: weight -3.75
- PACSIN2: weight -3.19
- ECH1: weight -4.09
- CBX6: weight -4.22
- VPS37C: weight -1.76
- ATP2C2: weight -2.14
- EPHB4: weight -2.43
- BIK: weight -6.10
- LITAF: weight -3.80
- SHANK2: weight -1.97
- FBP1 (fructose-bisphosphatase 1): weight -4.86
- GALNT6: weight -3.34
- FAM110B: weight -3.46
- FUT9: weight -1.83
- TCAF1: weight -3.18
- REEP5: weight -3.32
- PIK3R2: weight -2.09
- FAM53B: weight -2.20
- RPRM: weight -2.55
- NRBP1: weight -2.86
- CCNG2: weight -8.00
- FOXA1: weight -4.37
- HEXA: weight -2.08
- GALNT10: weight -3.30
- RWDD2A: weight -3.08
- TOM1L2: weight -2.11
- PRSS8: weight -3.97
- BLNK: weight -5.71
- CAPN9: weight -1.50
- L1CAM: weight -3.43
- DNAJC22: weight -2.85
- ATP6V0A4: weight -3.63
- PTMS: weight -2.93
- CDC50A: weight -3.09
- SPINT1: weight -3.59
- SYTL2: weight -4.91
- PLEKHF2: weight -5.21
- VPS28 (VPS28 subunit of ESCRT-I): weight -2.85
- ACAA2: weight -2.23
- CYRIB: weight -2.12
- NOTCH3: weight -2.32
- TMEM131L: weight -3.37
- SLC35H1: weight -1.65
- TSPAN9: weight -1.62
- NUMA1: weight -2.22
- LGALS8: weight -3.04
- BAK1: weight -3.59
- SGSM3 (small G protein signaling modulator 3): weight -1.81
- CDH3: weight -3.83
- TRIM24: weight -1.82
- ADCY6: weight -2.59
- PPFIBP2: weight -2.99
- ACHE: weight -1.80
- ZNF710: weight -1.42
- ZNF217: weight -4.51
- EPN3: weight -3.23
- TMEM132A: weight -2.01
- SLC4A8: weight -1.85
- PPP1R37: weight -1.28
- RAB25: weight -2.64
- FKBP8: weight -1.82
- ABCG1: weight -3.66
- ACTR1B: weight -1.96
- S100A13: weight -1.76
- LIN7A: weight -2.64
- SLC35A1: weight -3.65
- TRIM62: weight -1.95
- MYO6: weight -3.29
- DCP2: weight -2.50
- MED23: weight -2.32
- S100A14: weight -2.97
- ARHGAP12: weight -5.80
- TAOK3 (TAO kinase 3): weight -2.62
- LYPD3: weight -3.81
- C1orf115: weight -2.42
- TACSTD2: weight -2.70
- IL17RC (interleukin 17 receptor C): weight -1.55
- SELENBP1: weight -5.83
- EFEMP1: weight -3.85
- RFX5: weight -3.40
- SEMA4C: weight -3.02
- ATP8A1: weight -2.51
- ST3GAL1: weight -4.28
- RND1: weight -4.39
- SYCP2: weight -2.01
- BCAS1: weight -5.02
- P2RX2: weight -1.12
- TUFT1: weight -5.79
- TRAF4: weight -2.58
- ABCA1: weight -2.93
- LMBRD1: weight -2.66
- NBEA: weight -3.74
- ENC1 (ectodermal-neural cortex 1): weight -5.93
- PCGF2: weight -1.60
- RGS6: weight -1.04
- TFAP2A: weight -3.36
- PLPPR2: weight -1.83
- PKP2: weight -3.02
- INPP5J: weight -1.68
- EPHB3: weight -2.07
- DCAF11: weight -1.95
- CRY2: weight -1.85
- ZER1: weight -1.72
- SGSM2: weight -2.25
- PDZRN3 (PDZ domain containing ring finger 3): weight -3.55
- MADD: weight -1.61
- PCDH1: weight -1.70
- CLDN3: weight -3.22
- CORO2A: weight -2.96
- VAMP8: weight -3.65
- TFPI: weight -3.19
- EPHA7: weight -2.40
- CAMK1D: weight -2.26
- SIL1: weight -1.88
- TRIM3: weight -1.21
- TEAD3: weight -2.19
- RBL2: weight -2.68
- RABEP2: weight -1.49
- HOXC13: weight -2.54
- LDOC1 (LDOC1 regulator of NFKB signaling): weight -2.66
- RAP1GAP: weight -1.54
- LRP10: weight -3.30
- PRKG1: weight -1.92
- CDC42SE1: weight -2.36
- KIAA0319L: weight -2.32
- ALAD: weight -2.55
- MARCHF8: weight -2.59
- MCCC1: weight -2.72
- CNKSR1: weight -1.90
- DYRK1B: weight -1.79
- WSB2 (WD repeat and SOCS box containing 2): weight -3.02
- TRAF5: weight -2.47
- ACVR1: weight -3.48
- MKNK2: weight -4.38
- TADA3: weight -1.39
- ZFAND3 (zinc finger AN1-type containing 3): weight -1.96
- ENPP1: weight -2.17
- KAZALD1: weight -1.46
- SPDEF: weight -2.60
- ERGIC3: weight -1.43
- ARHGAP35: weight -1.85
- PAWR: weight -2.63
- TRPS1: weight -3.32
- PXMP4: weight -1.87
- PTPN13: weight -2.85
- PGLS: weight -1.85
- DRD1: weight -2.03
- TJP2: weight -2.75
- AKTIP: weight -2.53
- TSC22D4: weight -1.67
- IST1: weight -1.90
- NUAK1 (NUAK family kinase 1): weight -4.24
- COL4A5: weight -2.84
- WASHC5 (WASH complex subunit 5): weight -2.34
- FHIP2B: weight -1.28
- WDR26: weight -2.26
- SH3GLB2: weight -1.73
- DRAM1: weight -6.45
- ACOT8: weight -1.55
- CDKN2B: weight -2.63
- FEZ2: weight -1.40
- UBE2H: weight -2.61
- TNS3: weight -3.56
- FZD4: weight -2.44
- IGSF3: weight -2.62
- DLX2: weight -2.82
- NVL: weight -2.46
- GRAMD2B: weight -4.01
- IQSEC1: weight -2.31
- CRACDL: weight -1.40
- ZNF350: weight -1.96
- VIPR1: weight -2.40
- ARSD: weight -1.87
- POLD4 (DNA polymerase delta 4, accessory subunit): weight -2.85
- LRBA: weight -2.57
- TSC22D3 (TSC22 domain family member 3): weight -4.01
- ENSA: weight -1.95
- TRAM2: weight -3.07
- LARP6: weight -2.11
- VEGFB: weight -2.35
- NEDD4L: weight -3.16
- DCAF4: weight -1.89
- SOX13: weight -1.81
- RUNDC3B: weight -2.19
- EFNA1: weight -8.80
- ARHGEF16: weight -1.30
- GNS: weight -2.52
- ANKMY2: weight -2.86
- KHNYN: weight -2.25
- PSD4: weight -1.74
- PEX2: weight -2.11
- EPS8L2 (EPS8 signaling adaptor L2): weight -1.96
- EHD3: weight -1.58
- KDM5B: weight -2.81
- ARHGEF38: weight -1.26
- SQSTM1: weight -3.24
- FFAR2: weight -3.02
- ADIPOR2: weight -2.62
- CXXC4: weight -1.78
- RGL2: weight -2.72
- LMO7 (LIM domain 7): weight -2.33
- IFT20: weight -2.83
- TRAFD1: weight -2.83
- CAPN1: weight -1.97
- ARL15: weight -2.57
- GRM4 (glutamate metabotropic receptor 4): weight -1.21
- RMND5B: weight -2.07
- GTF2IRD1: weight -2.78
- SERPINB1: weight -3.05
- DCTN2: weight -1.16
- MEAF6: weight -1.85
- ASB8: weight -2.09
- TRIL: weight -1.95
- UBA1 (ubiquitin like modifier activating enzyme 1): weight -1.49
- CAB39: weight -3.20
- TSPAN1: weight -2.39
- CEACAM6: weight -3.47
- BCL2L1: weight -2.82
- NCOA2: weight -2.13
- TGIF1: weight -3.38
- INPP4A: weight -1.68
- ATP6V1H: weight -1.41
- SCYL3: weight -2.64
- GATAD1: weight -1.98
- UBXN1: weight -1.45
- ARL4A: weight -3.77
- WASL: weight -1.73
- CSNK1A1: weight -1.57
- ERBB4: weight -1.59
- UNC5C: weight -1.30
- CDYL: weight -1.85
- BTG2: weight -5.50
- GPRC5C: weight -1.75
- BAG6: weight -1.47
- LAMB2: weight -2.93
- CERS2: weight -1.94
- TMEM80: weight -1.79
- WDR83OS: weight -1.80
- BSDC1: weight -1.57
- CLEC2D (C-type lectin domain family 2 member D): weight -2.24

Pathway: Estrogen
